Organism: Homo sapiens
Source: Enrichr library LINCS L1000 Chem Pert Consensus Sigs
Set type: genes differentially expressed after treatment with a drug or compound
Resource: https://maayanlab.cloud/sigcom-lincs/#/Download

Up-regulated or higher (245):
ABCG1, ABCG2, ACTG2, ADAM28, ADD1, ADIPOQ, ADIRF, AGR2, AHNAK, AKR1C1, AKR1C2, ALG8, ANXA3, AP1S2, AREG, ARHGAP6, ATP8A1, ATXN7, AXL, BASP1, BMI1, BRD2, BTNL8, CAPN2, CARD10,
CASP1, CASP10, CAV1, CAV2, CAVIN1, CAVIN3, CBR3, CCDC86, CCN1, CCN2, CCR7, CDA, CDH1, CDR2L, CES3, CFD, CHD1, CHD3, CHL1, CHMP6, CHP2, CHRDL1, CLDN1, CLGN, CLNS1A,
CNIH4, COLEC12, COPS7A, CTSL, CXADR, CXCL14, CXCL8, CYTL1, DCLK1, DDB2, DEGS1, DES, DHDDS, DHRS11, DLC1, DNTTIP2, DST, E2F2, ECPAS, EMP3, ENPEP, EPB41L3, EPCAM, ESR1, FAM50A,
FCGBP, FHL2, FKBP11, FLNA, FLRT3, FOSB, FOSL1, FOXF2, FSCN1, FSTL1, FUBP1, FUS, FZD2, GALNT7, GANAB, GBP2, GCG, GPD1L, GPR171, HMGN1, HMOX1, HNRNPM, HOXB6, HOXB7, HOXC6,
ID1, IFI44, IFIT1, IGFBP4, IGFBP6, IL7R, IRAK1, ISG15, ITGA3, ITGB3, ITPR3, JCHAIN, KIF5B, KLF4, KLF6, KPNB1, KRT17, KRT20, LAMB1, LAMB3, LAPTM4B, LDLRAP1, LIMA1, MAB21L2, MAFB,
MAGEA1, MAGEA12, MAGEA3, MAGEA6, MARCKS, MAST4, MCM3AP, MCOLN1, MED1, MEP1A, MICALL2, MMP12, MMP3, MPPED2, MRPS16, MSN, MTR, MUC2, MYH11, MYLK, NBPF10, NCOR2, NEFH, NELL2, NR2F2,
NR4A2, NRP1, NSD2, NTS, NVL, OAS1, OAS3, ODC1, OLFM4, OPHN1, P2RX4, PAK1, PAN2, PBX1, PDE4D, PDGFC, PDLIM4, PDZK1, PFAS, PIEZO1, PIR, PITRM1, PLA2G2A, PLAC8, PLAT,
PLCB3, PLK2, PLN, PLPP1, PNISR, POLR3G, POSTN, PROCR, PRPF4, PSMB8, PSMD2, PSMD3, PTX3, PYCARD, RAB38, RCN1, RELB, RGS1, RHOF, ROBO1, RRS1, SCD5, SCNN1A, SCUBE2, SEMA3C,
SERPINB6, SFN, SI, SIGLEC1, SLC22A5, SLC39A6, SLC39A8, SLC44A4, SLC75A1, SLIT2, SMAD3, SMTN, SON, SPINK1, SRPX, STAB1, STK10, TAC1, TACSTD2, TBC1D4, TBX3, TENT5A, TENT5C, TFF1, TFF3,
TFPI2, TGFBR2, THAP12, THBS1, TIPARP, TLE2, TMPRSS2, TMPRSS3, TNFRSF10B, TNFRSF12A, TOX3, TPBG, U2AF1, UBA1, USP7, VPS28, WDR6, WNT5B, WSB1, ZNF586

Down-regulated or lower (246):
ABAT, ACAT2, ADCY2, ADD3, ADM, AGT, AHCY, AHSG, AK4, AKR1A1, AKR1B10, ALDH1A1, ALDH1L1, ALDH2, ALDH3A1, ALDH6A1, ANKRD46, APOC1, APOC2, APOH, AQP9, ARG1, ARID5B, ARPP21, ASPH,
ATP6V1A, ATP6V1D, ATXN1, BAALC, BBOX1, BEX1, BGN, C1S, C4BPA, CA2, CALHM2, CARHSP1, CCL20, CCNB1IP1, CD200, CDK1, CDO1, CEMIP, CEP57, CFH, CHI3L1, CHI3L2, CIAO3, CKB, CKS2,
CLIP3, CNPY3, COL3A1, COLEC11, COPE, COQ8A, COX7A2L, CP, CRIP1, CRIP2, CSRP1, CSTA, CYB5A, CYP4A11, CYP4F3, DBI, DEPP1, DEPTOR, DIO1, DLK1, DNAJB1, DPYS, DPYSL2, DPYSL3, DSCC1,
DSP, EFHC2, EFHD1, EFNB3, EIF1AY, EMX2, ENC1, ETNPPL, F5, FABP7, FARP1, FBLN5, FGA, FGB, FGFR3, FGG, FGL1, FOXG1, FTH1, FXYD6, G3BP1, GABRP, GATA6, GATM, GCHFR,
GFAP, GGH, GLDC, GLRX, GLUL, GPI, GPR37, GSTA1, HAPLN1, HILPDA, HMGCS1, HOPX, HOXA10, HSD11B1, HSD17B12, HSPA2, HSPH1, IDH2, IFITM1, IGFBP5, IL17RB, INHBA, INSIG1, ITIH2, ITIH3,
ITM2C, KDM5D, KLF9, KMO, LAMP5, LBP, LIMK2, LMO2, LYZ, MAD2L1, MAN2A1, MAOB, MAP1A, MAP2K1, MAPK1, MDH1, MELK, MFF, MLF1, MMP9, MN1, MSMO1, MT1F, MT1G, MT1H,
MT1HL1, MT1M, MT1X, MT3, MUC5AC, MYRF, NARF, NCALD, NDP, NDRG2, NEBL, NFASC, NME5, NRGN, NUPR1, OAT, OPTN, ORM1, PAH, PAX5, PCNA, PDE4DIP, PDGFRA, PEG3, PENK,
PEX11B, PFDN5, PKP2, PLAGL1, PLCB1, PLCXD1, PLPP3, PNMA2, POLR2I, PON3, PPOX, PPP1R3C, PRKD3, PROM1, QPCT, RAMP1, RAPGEF5, RBP1, RECK, RGS4, RIDA, RPS5, RRAS2, S100A12, S100A8,
S100A9, SAA4, SCG5, SCRG1, SDC2, SERPINA3, SGK1, SH3YL1, SHB, SLC1A1, SLC39A14, SLCO4A1, SOD2, SOX9, SPRY1, SQLE, STK38L, STX7, SULT1C2, TBCB, TEX10, THBS2, TLE1, TLE4, TMEM123,
TMEM14A, TMEM45A, TOP2A, TOX, TPD52L1, TPST2, TUBB4A, TXNDC9, UBE2C, UGDH, UGP2, UGT2B15, UGT2B28, VCAM1, VLDLR, VNN1, VSNL1, VTCN1, WEE1, ZDHHC13, ZNF277

Set: MAZ-51
